# CRCGN015_MCF10A_48H:F17

Organism: Homo sapiens
Source: Harmonizome dataset Carcinogenome Chemical Perturbation Carcinogenicity Signatures
Set type: small molecule perturbation
Association: gene-small molecule perturbation associations by differential expression of gene following small molecule perturbation
Measurement: gene expression by L1000 assay

oxymetholone 33.99 um perturbation at 48 h in MCF10A (Carcinogenome)

Increased expression (16):
- ACAA1 (acetyl-CoA acyltransferase 1)
- SERPINE1 (serpin family E member 1)
- SPAG4 (sperm associated antigen 4)
- WIF1 (Wnt inhibitory factor 1)
- MAMLD1 (mastermind like domain containing 1)
- TUBB6 (tubulin beta 6 class V)
- TXNRD1 (thioredoxin reductase 1)
- CCNA1 (cyclin A1)
- TK1 (thymidine kinase 1)
- NR1H2 (nuclear receptor subfamily 1 group H member 2)
- EPYC (epiphycan)
- P4HA2 (prolyl 4-hydroxylase subunit alpha 2)
- DMAP1 (DNA methyltransferase 1 associated protein 1)
- TSEN2 (tRNA splicing endonuclease subunit 2)
- EPHB2 (EPH receptor B2)
- USP7 (ubiquitin specific peptidase 7)

Decreased expression (18):
DHRS7, TNIP1, HSPA1A, S100A8, AKR7A2, ATP11B, FBXW4, HEBP1, AKR7A3, TM9SF3, SLC35F2, SEC24B, MVP, H2AC25, SYNGAP1, PSME1, TRIOBP, FOXO4
